Organism: Homo sapiens
Source: Enrichr library LINCS L1000 Chem Pert
Set type: genes differentially expressed after treatment with a drug or compound
Resource: https://clue.io/

Up-regulated or higher (71):
- IDUA (alpha-L-iduronidase)
- AGPAT5 (1-acylglycerol-3-phosphate O-acyltransferase 5)
- EIF1AX (eukaryotic translation initiation factor 1A X-linked)
- DUSP7 (dual specificity phosphatase 7)
- ATP13A1 (ATPase 13A1)
- HUS1 (HUS1 checkpoint clamp component)
- MLEC (malectin)
- ABCG1 (ATP binding cassette subfamily G member 1)
- PGGT1B (protein geranylgeranyltransferase type I subunit beta)
- DNM1L (dynamin 1L)
- NPAS1 (neuronal PAS domain protein 1)
- DNMT1 (DNA methyltransferase 1)
- ZNF107 (zinc finger protein 107)
- AAK1 (AP2 associated kinase 1)
- TAOK2 (TAO kinase 2)
- ANXA2P2 (annexin A2 pseudogene 2)
- LAMP1 (lysosome associated membrane protein 1)
- KRT5 (keratin 5)
- OR7A5 (olfactory receptor family 7 subfamily A member 5)
- ASB4 (ankyrin repeat and SOCS box containing 4)
- ZNF768 (zinc finger protein 768)
- FRMPD1 (FERM and PDZ domain containing 1)
- ALDH3A1 (aldehyde dehydrogenase 3 family member A1)
- HBB (hemoglobin subunit beta)
- MTMR7 (myotubularin related protein 7)
- DEFB1 (defensin beta 1)
- CRHR2 (corticotropin releasing hormone receptor 2)
- TRIM13 (tripartite motif containing 13)
- ANO3 (anoctamin 3)
- UCP3 (uncoupling protein 3)
- ABI2 (abl interactor 2)
- ITGBL1 (integrin subunit beta like 1)
- NAV2 (neuron navigator 2)
- LDLRAP1 (low density lipoprotein receptor adaptor protein 1)
- STX1A (syntaxin 1A)
- TBC1D1 (TBC1 domain family member 1)
- B4GALT3 (beta-1,4-galactosyltransferase 3)
- TSNAXIP1 (translin associated factor X interacting protein 1)
- PSMA7 (proteasome 20S subunit alpha 7)
- ARHGAP33 (Rho GTPase activating protein 33)
- HFE (homeostatic iron regulator)
- CEP135 (centrosomal protein 135)
- ARMH3 (armadillo like helical domain containing 3)
- COLQ (collagen like tail subunit of asymmetric acetylcholinesterase)
- CDKN1B (cyclin dependent kinase inhibitor 1B)
- GATA2 (GATA binding protein 2)
- CCZ1 (CCZ1 vacuolar protein trafficking and biogenesis associated)
- MAB21L1 (mab-21 like 1)
- PRG4 (proteoglycan 4)
- HNRNPM (heterogeneous nuclear ribonucleoprotein M)
- NRIP3 (nuclear receptor interacting protein 3)
- CREB1 (cAMP responsive element binding protein 1)
- COCH (cochlin)
- FBXL12 (F-box and leucine rich repeat protein 12)
- EIF4B (eukaryotic translation initiation factor 4B)
- NCR3 (natural cytotoxicity triggering receptor 3)
- TMEM109 (transmembrane protein 109)
- COL14A1 (collagen type XIV alpha 1 chain)
- HEMK1 (HemK methyltransferase 1, mitochondrial release factors N(5)-glutamine)
- CCT8L2 (chaperonin containing TCP1 subunit 8 like 2)
- AARS1 (alanyl-tRNA synthetase 1)
- OGT (O-linked N-acetylglucosamine (GlcNAc) transferase)
- SASH3 (SAM and SH3 domain containing 3)
- ZKSCAN4 (zinc finger with KRAB and SCAN domains 4)
- ATXN2L (ataxin 2 like)
- HOXD11 (homeobox D11)
- MAP2K2 (mitogen-activated protein kinase kinase 2)
- ITPKA (inositol-trisphosphate 3-kinase A)
- RPAIN (RPA interacting protein)
- DNTTIP2 (deoxynucleotidyltransferase terminal interacting protein 2)
- ATP9A (ATPase phospholipid transporting 9A)

Down-regulated or lower (69):
ABCC6, ABCE1, ACTL7A, ADAM18, ADAM20, ADD3, AKR1C1, ALDH6A1, ALX3, APOC4, ARFIP1, ARHGAP35, ARMC9, ASAP3, ASGR2, ASIC2, ASPH, ASS1, ATF7IP, ATXN7L1, BNIP3, C11orf71, CA12, CACNB1, CAPN1,
CCDC59, CCL11, CD3E, CENPS, CFLAR, COBLL1, CORIN, CUL4B, DEXI, DLK2, EIF3M, EIF4EBP1, ERG, EZH2, F3, GAB2, GATA3, GGA2, GYG2, HADHB, HAX1, HBB, HLA-DMA, IDS, ISYNA1,
ITGB5, KIAA0753, KLK13, NOP14-AS1, NR0B1, PPIL2, PPP2R5D, PRCP, REX1BD, RFX5, RMC1, RXYLT1, SERPINA6, SINHCAF, TNIP1, UBE2J1, UBE3C, UTP25, ZNF132

Gene set: CPC006 SKLU1 6H-bms-754807-10.0
